3d RIF
Rattus norvegicus, Enrichr library TG GATES 2020

Set type: genes differentially expressed in rat or human cells and tissues after a compound
Resource: https://toxico.nibiohn.go.jp/english/

Genes (155):
Aldh1a1, Prxl2c, Pck2, Ahsp, Creg1, Wdfy1, Ptgr3, Fmo5, Dact1, Asrgl1, Meis2, Csrp1, Spidr, Sdc1, Crem, Cpt1a, Sesn1, Ildr2, Hsdl2, Adh4, Acat2, Slc2a5, Pyroxd2, Ncald, Pdk1,
Bcl3, Hbb-b1, Hsd17b7, Klf6, Phlda3, Acss2, Cav2, Abcg8, Efna1, Rcan1, Agpat3, Decr1, S100a8, Pnpla3, Wipf1, Kng2, Ldaf1, Opn3, Cyp3a9, Pold4, Sema3d, Alas2, Adh7, Comp, Nf1,
Mup4l1, Eci1, Akr1b7, Wtap, Apoa4, Rapgef4, Smoc1, Cyp3a23-3a1, Tsc22d1, Nek1, Slc17a3, Hmgcs1, Rwdd3, Slc4a1, Nfe2, Ehhadh, Cdadc1, Ano7, Ybx3, Ptpro, Plin2, Poteml2, Gsta3, Slc27a5, Mgll,
Tyw1, Abcb1a, Irs3, Trim24, Cyp51, Miox, C2h4orf46, Tm7sf2, Idi1, Borcs8, Ctr9, Slc4a4, Ugt2b1, Rsad2, Cul2, Gstp3, Slco1a4, Epcam, S100a9, Hipk3, Otub2, Sall1, Fnip2, Gde1, Ube2o,
Ptprs, Msmo1, Polg2, Slc22a8, Fbxo46, Slc25a25, Psmg3, Tpm4, Thrsp, Slc25a44, Abhd2, Smad7, Sv2b, Pklr, LOC100912041, Ca3, Tmcc2, Scd, Acaca, Mvk, Cdc25b, Fabp5, Fasn, Slco2b1, Hmgcr,
RT1-CE1, Gatb, Abcg5, Sik2, Ebna1bp2, Rtn4rl2, Erg28, Scrn1, Tkfc, St6galnac4, Fabp2, Hao2, Mbp, Mkrn1, Hhex, Simc1, Bpgm, Igfbp2, Id4, Pgk1, Alox15, Sqle, Acy3, Kiaa0040, Clec2d2l2,
Cmtm6, Scap, Ppm1k, Ccdc85c, Scarb1
